Organism: Homo sapiens
Source: DSigDB
Evidence: expression signature from Connectivity Map microarrays

Up in HL60 cells (10):
MT1E, MT1F, MT1G, MT1H, MT1HL1, MT1M, MT1P3, MT1X, MT2A, SLC30A1

Up in MCF7 cells (14):
ATF3 CHAC1 DDIT3 DDIT4 MT1F MT1G MT1H MT1HL1 MT1P3 MT1X MT2A SLC30A1 SLC7A11 VEGFA

Down in PC3 cells (534):
ABHD10, ABHD17A, ABLIM3, ACTN1, ACTR1A, ACTR2, ADD3, ADIRF, ADNP, ADORA2B, ADSL, AFG2B, AIP, AKR7A2, AMOTL2, ANAPC5, ANKRD49, ANXA11, ANXA4, API5, APLP2, APRT, ARAF, ARF1, ARMCX5,
ASAP1, ASL, ASNSD1, ASXL1, ATG101, ATG4A, AURKB, BAG2, BAG5, BAZ2B, BCL10, BCLAF1, BET1, BLTP2, BNIP3, BRD3, BRD4, BSG, BTAF1, BTBD3, BYSL, C11orf24, C6orf120, CALM1, CALM2,
CALM3, CAMK2G, CAPN7, CAPZB, CARD10, CASP8AP2, CBR1, CCDC22, CCDC47, CCNA2, CCNB1IP1, CCNE2, CD302, CD44, CD99, CDC14B, CDC37, CDC50B, CDC6, CDK19, CDK5RAP1, CDKN1C, CDKN2C, CDYL, CENPI,
CEP57, CEP63, CFAP298, CHST7, CNOT9, CNPY2, COG2, COG5, COMT, COPS8, COX7C, CPT2, CRNKL1, CSNK1D, CSNK2A1, CSRNP2, CST3, CTPS1, CTR9, CTSZ, CUEDC1, CYP1B1, DBN1, DCTD, DDX18,
DERA, DEXI, DGUOK, DHX15, DHX30, DIMT1, DNAJB6, DNAJC10, DNAJC16, DNAJC8, DNPEP, DPF2, DPY30, DTYMK, DUSP11, DUSP5, DUSP7, EDF1, EEF2, EFCAB14, EHMT2, EIF1AX, EIF2B2, EIF2S3, EIF4E2,
EIF5A, ELAVL1, ELOVL1, ELP5, EMC3, ENDOG, ENO1, ENTPD4, ERG28, ESPL1, EXOC5, EXT2, FAM149B1, FARSA, FASTKD2, FBXW11, FBXW2, FCMR, FDFT1, FEN1, FERMT2, FKBP11, FKBP4, FNBP4, FOXJ3,
FOXM1, FOXO3, FRG1, FRYL, FXR1, FYN, GAL, GALNT1, GALNT7, GART, GCN1, GLIPR1, GNL3L, GPHRA, GPHRB, GRPEL1, H1-2, H2AC6, H2BC12L, HADHA, HAUS4, HBP1, HELZ, HMGXB4, HNRNPH3,
HPF1, HPSE, HSD17B10, HSF1, HTATIP2, IDH3B, IDI1, IER3IP1, IFIT1, IL13RA1, IMPA2, INTS7, IPO7, IQCJ-SCHIP1, ITGB1BP1, ITGB3BP, ITPR3, JAK1, JUNB, KCTD13, KCTD5, KDELR1, KDM3A, KIF15, KIF3B,
KIF4A, KIN, KLHL18, KLHL7, KLK5, KPNA1, KRAS, LAMP1, LAMTOR2, LAMTOR3, LARP6, LCMT1, LDLR, LIPT1, LMAN2, LMNB1, LOC100289097, LRP8, LSG1, LSM2, LSM4, LSM7, LY75-CD302, LYPD1, LYRM1,
LYRM4, MACF1, MACROH2A1, MAD2L1BP, MAFF, MAGOH, MALT1, MAP2K2, MAP3K14, MAP3K4, MAP3K7, MARCKS, MARK3, MBNL1, MCM2, MCM4, MECR, MED21, MED6, MEMO1, MEN1, METTL3, MFF, MICAL2, MIPEP,
MIR1236, MIR3620, MIR4691, MIR4707, MIR4745, MLH1, MNAT1, MOB1A, MOK, MPV17, MPZL1, MREG, MRFAP1L1, MRPL22, MRPL34, MRPL35, MRPL4, MRPS12, MRPS31, MRPS35, MRPS7, MRTFB, MRTO4, MSRB2, MTIF2,
MTMR2, MTO1, MTREX, MTX2, MYG1, MYO5C, MYOF, NAA15, NAA35, NARF, NAV3, NCOR2, NDC1, NDRG3, NDUFA1, NDUFA10, NDUFA13, NDUFS1, NDUFS7, NDUFS8, NELFE, NFIB, NFKBIA, NFU1, NGDN,
NIPBL, NKX3-1, NQO1, NR2C1, NREP, NT5DC2, NUDT21, NUP50, NUTF2, ODR4, OGA, OGFR, OPTN, ORC5, OSER1, OSTF1, OXSM, PAAF1, PAFAH1B1, PAPSS1, PARL, PARVA, PCBP1, PDAP1, PDE6D,
PDP1, PDXK, PERP, PEX3, PFDN6, PGD, PGRMC1, PHB1, PIAS3, PIK3R4, PITX1, PLEC, PLEKHA6, PLOD2, PLS1, PLXNA1, PLXNB2, PMS1, POLR2E, POLR2I, POLR2J, POLR2K, POLRMT, POP4, PPAN,
PPAN-P2RY11, PPARG, PPAT, PPIE, PPIH, PPP1R7, PQBP1, PRIM1, PRKACB, PRKAR1A, PRKCA, PRKDC, PRPF31, PRPS1, PRPS2, PRR14, PSEN1, PSMD1, PSMD4, PSME3, PSME4, PTBP1, PUDP, RAB22A, RAB2A,
RAB5B, RABEP2, RABGGTB, RAD54B, RANBP2, RANBP6, RBBP4, RBFOX2, RBM10, RBMS1, RCC1L, RECQL4, REEP5, RFC2, RFC3, RFC5, RFXANK, RHBDF1, RHOQ, RHOT1, RIDA, RIOX2, RIT1, RLIG1, RNASEH1,
RNF115, RNF40, RPS6KA3, RRAS2, RSRC1, RSRC2, RTCB, RYBP, SAMM50, SAP30BP, SCCPDH, SCHIP1, SCO2, SDF4, SEC23B, SEC23IP, SEL1L3, SEPHS1, SEPTIN2, SF3A3, SGCE, SGSH, SHMT2, SIM2, SLC25A36,
SLC35E1, SLC38A6, SLC4A1AP, SLC52A2, SMAGP, SMARCA1, SMARCA4, SMC4, SMG7, SMG8, SNRNP25, SPEN, SPG21, SPTAN1, SRP54, SRP72, SRRM1, SRSF1, SRSF3, SRSF5, SRSF7, SSR1, SSRP1, STAG2, STK3,
STOML2, STX12, STX16, STX8, STYXL1, TACO1, TAF5, TBPL1, TECR, TGOLN2, THBS1, TIMM10, TM9SF1, TM9SF4, TMEM109, TMEM208, TMEM230, TMEM41B, TMEM97, TNNT1, TNPO1, TPD52, TPM1, TPP1, TRAIP,
TRAPPC2L, TRIM13, TRIO, TRMT1, TRRAP, TSN, TSPAN6, TUBG1, TWF1, U2SURP, UBAP2, UBE2D3, UBE2I, UBE2J1, UBE2M, UBE2S, UCKL1, UMPS, UQCRC2, USP10, USP3, USP9X, UTP14C, UTP20, UTP25,
UXT, VAMP3, VAMP4, VDAC1, VPS28, VPS41, WAC, WARS1, WDR1, WDR43, WDR46, WDR74, WIPF2, WIPI2, WT1, XPA, XRCC5, YIF1A, YIPF5, ZC3H4, ZDHHC4, ZFAND5, ZFC3H1, ZNF148, ZNF217,
ZNF24, ZNF26, ZNF329, ZNF672, ZNF706, ZNHIT3, ZNRD2, ZW10, ZWILCH

Up in PC3 cells (292):
ABO, ACTL7B, ADD1, ADGRB1, ADORA1, ADRA2C, AGAP2, ALAD, ALDOAP2, ALOX5, ALPG, ALPP, ARSD, ATF5, ATOSB, AVPR2, BAHD1, BARX2, BAZ1B, CACNA1A, CACNA2D2, CACNG5, CALD1, CC2D1A, CCKBR,
CCL24, CD27, CD300A, CD6, CD7, CD79B, CDHR5, CDK10, CDR1, CEBPE, CEMP1, CFAP410, CGB3, CGB5, CGB7, CGB8, CHD5, CHPF, CHTOP, CLC, COLQ, CPM, CPT1A, CREBZF, CRYBB2,
CTAG2, CTSZ, CYP2D6, CYSLTR2, DDC, DEFA4, DLX2, DNAH9, DNAJC4, DOHH, DOK1, DRC4, DRD2, DSPP, DTX2, DYRK1B, EFR3B, EHD2, EXD3, F11, FETUB, FGF17, FGFR2, FMO4, FUT7,
GAGE1, GAGE12C, GAGE12D, GAGE12E, GAGE12F, GAGE12G, GAGE12H, GAGE12I, GAGE12J, GAGE2A, GAGE2B, GAGE2C, GAGE2D, GAGE2E, GAGE3, GAGE4, GAGE5, GAGE6, GAGE7, GAGE8, GAMT, GAS2L1, GBX2, GIT1, GJB1,
GLP1R, GLYR1, GNAS, GOLGA8A, GP1BB, GPX3, GRIK5, GRK6, GYPC, H1-1, HAB1, HAMP, HFE, HIC2, HNF4A, HNRNPA1P31, HRH2, HRH3, IBSP, IGF1, IGF2-AS, IGH, IGHD3-16, IGKC, IGLC1,
IGLV3-19, IGSF9B, IL3RA, INTS1, IRF8, ITGA2B, KCNF1, KCNJ5, KCNJ6, KCNK10, KCNQ1DN, KDM4B, KIAA0485, KIF1C, KIF22, KIR2DL2, LAMA2, LAMA4, LAT, LDB3, LILRA3, LILRA4, LLGL1, LMBR1L, LMCD1,
LOC100287590, LOC100507630, LOC101060429, LOC254896, LOC441259, LPCAT3, LPCAT4, LTBP4, MAG, MAP1LC3C, MAPK8IP3, MEGF6, MEP1B, MICAL2, MIIP, MORN1, MRC2, MRE11, MRTFA, MS4A1, MT1F, MT1M, MUC5AC, MUC8, MYF6,
MYH14, MYRF, NCAM1, NCAN, NCKAP1L, NEDD9, NEURL1, NKX2-1, NOP14-AS1, NPY2R, NR4A3, NRG1, OPRL1, PAPPA, PARVB, PATJ, PCDH1, PCDHA3, PCDHB12, PCDHB13, PCP4, PDGFRA, PEAK1, PELP1, PFKFB4,
PHLDA1, PIP5K1A, PKD1, PLCL2, PMS2P1, PMS2P5, PMS2P6, PRB1, PRB3, PRDM12, PRH1, PRH1-PRR4, PRH2, PRKCA, PSEN2, PSMD4, PTCRA, PTGER3, PTGES2, PTPN11, PTPN6, PYY2, RAB2A, RAB40B, RABEP1,
RANBP1, RARA, REM1, REST, RHD, RPS4XP3, RRAD, RTEL1, RTEL1-TNFRSF6B, SBNO2, SCNN1A, SCT, SEPT5-GP1BB, SEPTIN5, SERINC2, SERPINA1, SFTPC, SLC12A4, SLC30A1, SLC6A11, SNCA, SNCG, SOAT2, SOX10, SOX2,
SPAG8, SS18, SYP, TBXA2R, TCF3, TCP10L, TEDAR, THRA, TMEM151B, TNFRSF10C, TNFRSF25, TNP2, TNPO2, TNXB, TP53TG5, TPM2, TRAC, TRIM31, TSPY1, TTC38, TTC39A, TTLL5, TUT1, UBE2V2P3, USE1,
VGF, VPS45, VPS9D1, VRTN, WFDC8, WIPI2, WIZ, XAGE1B, ZC3H13, ZC3H7B, ZDHHC11, ZDHHC11B, ZFPL1, ZNF205, ZNF350, ZNF444, ZNF688

Compound: chlorhexidine
